Organism: Homo sapiens
Source: Harmonizome dataset CM4AI KOLF21J CRISPRi Gene Perturbation Atlas
Set type: gene perturbation
Association: gene-gene perturbation associations by differential expression of gene A following perturbation of gene B
Measurement: gene expression by RNA-seq

Increased expression (255):
KLHL35, GFRA4, EPPIN, GRXCR2, GSTM5, CCL3, TKTL1, HSD3B2, GDNF, LRG1, TLX2, PDIA2, MUC6, COL19A1, GJA9, HRH4, NAPSA, FGD2, ZNF503, CYP2A13, NANOS3, SCGB3A1, TNFRSF6B, TAS2R1, TNFSF18,
DIRAS2, AIPL1, CHRNB3, MPP4, GAD2, FOLH1, ALDH8A1, ACRBP, RNASE9, CD22, R3HDML, C2orf78, TMC8, SLC23A3, GFI1, RFPL2, UBE2U, GLUD2, SPP2, KCNE4, TTLL8, CCDC38, MISP, MMRN1, CIMAP1C,
ROPN1L, CLDN16, VN1R2, PDC, ACKR5, IFIT1B, DOK2, OR52E5, PARVG, KL, GBP4, ERVW-1, MDFIC2, H3-7, LHFPL7, CFAP107, GARIN6, SPDYE9, MSANTD5, STING1, H2BC1, SELP, CSAG1, SYT15, LRRN4CL,
C1orf162, SIM2, NR1I3, PTP4A1, MAGEB3, PCDHA7, OR5H2, LOC390937, ELAVL4, GRXCR1, TLR4, MYH13, HNF1B, WNT9B, GPR132, SHC4, VCX3B, CCR4, PRR4, LSP1, SLC9A4, APOBEC1, SLC22A11, TMEM52B, SLC52A1,
KLK15, TEX12, IGF2, PRR35, TCF21, IL9R, LY96, CPA1, C7orf33, OTOP2, SHOX, NT5C1B, TAGAP, CTSS, PLGLB1, MUC17, C2CD4A, ADAM2, TDRD10, WFDC9, BPIFB1, F2RL2, KAZALD1, TREH, APOC4,
CDC20B, MAB21L3, MAB21L2, C18orf63, SLA2, KCNK9, MYF6, IL17REL, LST1, ACKR2, KCNA5, ARGFX, AGBL4, PCDHAC1, SLX1B, CPN2, LRRN4, WNT2, CLNK, FKBP1C, ZNF831, GALNTL5, IRX1, OR6B1, MAGEA12,
RIPK3, CIB3, POTEI, CTRB1, C5orf46, LAMP5, LAMP3, DUOXA1, ASAH2, CFAP126, GSC2, FOXP3, OAS3, NPB, ZBBX, OR2AG2, IL32, ARHGEF15, TLR3, OCA2, SPOCD1, HUWE1, EMID1, EYS, GABRR1,
VIT, UNC93A, MMRN2, ASB14, TGDS, PPIP5K1, FCHSD1, NCBP3, ZFP28, GFM1, RBM4B, PIDD1, SERPINF2, CFAP300, SCGB3A2, MTMR3, CEL, DTWD1, NECTIN2, ANAPC10, ATXN10, CFAP299, DRAM2, CRKL, ZNF689,
DGAT2L6, GNGT2, AGPAT1, CNRIP1, FTO, MC1R, ASPA, RSPRY1, IP6K3, INPP5D, ATMIN, POTEJ, SLC25A20, RANBP3L, DLX4, BIRC2, LRRTM4, PRKCZ, MRTFB, MTAP, CEMIP2, MTUS1, RNF214, TBC1D3L, CNTNAP2,
TRAP1, BAG4, CNDP2, ADARB2, ARL11, KLRG2, NFKBIL1, ANAPC1, UBAP2L, FKBP11, RMP64, ANKRD54, ZNF644, SSH1, ONECUT2, PIP4K2A, ZNF583, RNF141, ARHGAP35, RTF1, APOO, NDEL1, CCDC63, PDE1B, SERP2,
CUL5, SMOC2, DPP6, GPX7, MADD

Decreased expression (139):
ABCA10, TEX19, SSC5D, FAM90A1, C6orf118, GJD2, TEKT5, ARMC12, BHLHE40, COL22A1, ERAS, KCNJ8, SLITRK1, NPAP1, OPRK1, SIX1, SBK2, POTEF, C8orf48, RSPH10B, ANPEP, HPX, ENPP2, MB, CBLIF,
CFAP53, HAO2, TMC2, HLA-DPA1, HTR3E, TTC29, RAMP1, OPRM1, DUSP9, PRSS36, NRGN, RDH16, LSM5, CDKL4, CD24, HNRNPM, CEBPA, HLA-DMB, ABCA12, COL9A2, RUMY3, IKZF3, TNS1-AS1, ORC4, FGD3,
TMEM256, C10orf95, AIDA, ZFC3H1, SERPINI2, NDUFV3, STXBP5, LTBR, PLEKHA7, PITPNC1, CSPG5, CALM2, RPLP2, CETN2, S100A4, ANAPC7, NMRK1, DNTTIP2, TMEM160, GOLGB1, ZNF154, ERH, CLPP, VPS54, ZNF892,
ZNF554, C19orf84, LRRC37B, DDX21, PCDHA6, TBC1D9, LSMEM2, CNNM3, TIMM8B, ZNF454, TECPR1, ZMYND8, ZNF770, OMA1, GPS2, LONRF2, CLIP4, EMILIN1, GDPD5, DCUN1D5, KLK8, RBFOX3, WDR35, INSR, SYNGR2,
LINC02762, DDRGK1, SLC22A1, CLN3, GPR171, ALS2, GLUL, ADAMTS9, FBLN7, PDLIM2, ACTN2, GCSH, TOGARAM2, OIP5, CALR, GPRIN1, RDX, EIF3C, B3GALT6, STOML2, ZCRB1, ENTPD1, SAMD4B, PLAG1, SPIN3,
DENND1B, G6PC3, RASGRP1, KLK10, TOP3B, KCNH6, AURKB, FABP7, PHLDA2, FANCG, ENTREP1, KRAS, KIAA0586, IGHMBP2

Gene set: ENDOV
endonuclease V.  (NCBI Entrez Gene Database, 284131)
